# Brsk2 Brsk1 Kinases Nrf2 GSE139135 2

Organism: Homo sapiens
Source: Enrichr library RNAseq Automatic GEO Signatures Human
Set type: genes differentially expressed between conditions of a GEO RNA-seq study

Up-regulated or higher (250):
ABHD12, AC011043.1, AC026348.1, AC138969.4, ACP2, ACTL10, AD000671.6, AHSA2P, AIFM2, AKIRIN1, AMH, AMN, AMOTL2, ANKRD30BL, ANTXR2, APBB3, ARHGAP33, ARHGDIG, ARID3B, ARL6IP1, ARL6IP5, ARV1, ATF6B, ATOSB, ATP6V0B,
ATP6V1G2-DDX39B, BASP1, BMF, BRSK1, BSDC1, BTN2A1, C18orf32, C3orf49, CACNA1C, CALR, CASS4, CCDC38, CCNB1, CCNL1, CDCA3, CDK2AP2, CDKN2D, CDRT4, CLASRP, CLDN9, CLDND2, CLEC18B, CLIC1, CREM, CTSK,
CYB5R1, CYTH2, DASS-161H22.6, DEDD, DERL2, DHFRP1, DNAJB1, DNAJB11, DUSP8, DYRK1B, EEF1A2, EGFL8, EMC7, EMILIN2, ETV1, ETV5, EXTL2, FAM161B, FAM219A, FGFR3, FGFRL1, FOXG1, FUBP1, GABARAPL1, GABBR1,
GDI1, GOLGA2, GOLGA6L10, GOLGA8N, GPAA1, GPR179, H1-0, H1-2, H2AC19, H4C14, HAUS5, HOXB4, HROB, HSD17B11, HSP90B1, HSPA13, HSPA6, INO80C, IP6K2, ISY1-RAB43, ISYNA1, ITFG1, KAT2B, KHDC4, KIF2C,
KIFC1, KLHL41, LEPROT, LRP10, LRRC37A11P, LRRC42, LSR, MAFG, MANF, MAP1S, MCOLN3, MGME1, MIGA2, MOBP, MORF4L2, MOXD1, MRNIP, MSANTD1, MSANTD3-TMEFF1, MTX2, MXD1, MYDGF, MYEF2, NCAN, NECTIN2,
NEK10, NEK2, NEU1, NFE2L2, NKX2-1, NLRC4, NPC1L1, NPHP3-ACAD11, NRP1, NUMBL, OSTN, PALM2AKAP2, PARP8, PBXIP1, PDCL, PDIA4, PDZD4, PERP, PHLDA3, PIGL, PKD1L1, POP4, POU4F2, PPP1R15A, PPP4R1L,
PRSS23, PSENEN, PSMC2, PSMC3IP, PTBP2, PTGES3L-AARSD1, RAB11B, RAPGEFL1, RASSF1, RCOR3, RFPL3S, RGS2, RHBDD2, RHBDD3, RHBDL2, RHOC, RIN1, RIOK3, RNF103, RP1-152L7.5, RP11-1035H13.3, RP11-1280N14.3, RP11-20I23.1, RP11-44M6.3, RP11-561C5.4,
RP11-613M10.8, RP11-677M14.5, RP5-966M1.6, RSRC2, RSRP1, SARAF, SDHAP1, SEC61G, SELENOK, SEMA3C, SEMA6C, SENP7, SH3GL2, SHISA4, SHOX2, SLC39A7, SLC3A2, SLC41A3, SLC7A5P1, SMG1P1, SMPD1, SNAPC2, SNHG32, SPA17, SPACDR,
SPAG5, SPRED2, SPRY2, SQSTM1, SRRM5, ST7L, TACC3, TAF12, TAGLN2, TBX3, TES, TFPI, TIGAR, TIPARP, TJAP1, TM9SF1, TMED7-TICAM2, TMEM53, TMSB15A, TMSB4X, TNXB, TP53INP1, TP53INP2, TRAF1, TRAFD1,
TRAPPC14, TRIM11, TSPAN31, TSPYL2, TST, TXNIP, TXNL4B, TYW1B, UBALD2, UBB, UBC, UBE2C, UBE2H, UFM1, ULK1, UNKL, VASP, VPS45, WHAMM, XKR7, YJU2B, YPEL3, YPEL5, ZNF280D, ZNF559-ZNF177

Down-regulated or lower (250):
DHX37, SIPA1L3, TTLL4, FZD10, SPRY1, TBC1D16, SPOP, POMK, PRKDC, FN1, RAB11FIP4, PCNX3, PYGB, BRSK2, ACACA, TSC22D3, PIK3R2, SOX4, SBNO1, AMOT, MT-CYB, MIEF1, THOC6, MT-ND4L, ADAMTS15,
AHDC1, TVP23C-CDRT4, TLN1, HOMER1, MT-CO3, WWC1, CABLES1, BTN3A2, RP6-24A23.6, KCTD12, SARM1, AC069368.3, RAP2B, TRAF3, TRRAP, TMEM143, KHK, GEMIN5, EIF3B, NEFM, ANKS6, UBQLN4, AKAP1, CA8, SPEN,
MLXIP, TP53, SH3PXD2A, AIF1L, TWNK, PARP1, MYBBP1A, THEM6, EXPH5, KMT2D, BHLHE40, SLC67A1, ESRRB, HEATR1, URB1, ZIC2, METTL8, GALK1, FOXC1, SKI, MT-CO2, SPTBN2, HTT, NEFL, FAM53B,
PDCD11, ZBTB24, UNC45A, TUB, MATK, ESRP2, MT-CO1, TTLL12, IRS4, HSPG2, PFKFB4, MT-ND1, STK10, CIZ1, ZNF503, MYC, MARVELD1, ZNF703, CLUH, FLII, MYO1E, UBE2O, ZBTB39, TBC1D9B, NAT10,
DDN, ATAD3A, DPYSL5, HOXA6, DUXAP9, BCR, EPPK1, ASB13, POLR1A, AMD1, MT-ND3, CAMKV, LRATD2, GEMIN4, CTD-2021K4.1, QPRT, BCL6B, ZC3H4, RNF214, RNF169, NAA15, JADE2, FJX1, URB2, PALM2AKAP2,
SRCAP, PPRC1, LRP11, ADD2, SPTAN1, GFOD1, GREB1, TBCD, GAMT, CAD, PTPRU, SLIT2, GPI, TFRC, HOXD13, CRTAP, PRMT2IP, MBD3, SYTL1, OBSCN, TRIM25, SULT1A4, ARHGAP22, MTND1P23, MYH9,
HK1, PFKP, MTARC1, KDM1A, SLC19A1, FLNB, EPB41L1, EIF5B, FOXK1, PFKFB3, EMG1, VASH1, RAP1GAP, MDN1, AC090945.1, MED12, RRM2, MSX1, MTRNR2L12, DDIT4, PTPRS, ATAD3B, MT-ND2, TMX2-CTNND1, ZNF629,
TTC3, ZNF358, INTS1, UBR4, PEDS1-UBE2V1, UTP20, SHANK3, MID1, TRIB1, NDRG1, TREX1, HK2, HSPA1B, TSR1, FLNA, RAPGEF1, ZNF711, MLST8, PES1, ZNF324B, WDR3, RFLNB, RNF144A, SQLE, CNDP2,
RP11-512M8.5, PPM1F, SMARCA4, INSIG1, TRAP1, IGFBP5, POLR1B, TIGD5, JRK, ADAMTS1, MT-ND6, NHERF2, SF3B3, MT-ND4, SH3PXD2B, WDR43, VAT1, RRP1B, SLC6A6, ARRDC4, HEY1, MYH10, MT-ND5, MORC2, ZBTB45P2,
HOXA13, PPAN, FHOD1, PKN1, SNAI2, NCOA6, EIF3C, LDHA, ZNF37BP, FRAS1, FSCN1, PPARGC1B, MTHFD1, FBXO31, LRP1, ZNF121, HOMER2, RUNX3, ACTN4, CA2, SLC47A1, PLEC, ITPR3, TBC1D4, FASN

Study: GSE139135
